Organism: Homo sapiens
Source: Harmonizome dataset Tahoe Therapeutics Tahoe 100M Perturbation Atlas
Set type: drug perturbation
Association: gene-drug perturbation associations by differential expression of gene following drug perturbation
Measurement: gene expression by RNA-seq

Increased expression (100):
NAMPT ATAD2 BIRC3 RUNX1 INTS6 LUC7L3 HSPA8 GRB10 PTPRN2 CCNL1 MCL1 HNRNPA2B1 VEGFA SHROOM3 VIPR2 ELOVL5 FXR1 ADARB1 GBE1 FAM168A IMMP2L PLSCR2 MT2A AHCTF1 CSNK1A1
NPM1 HIVEP2 WWC1 SLC22A23 ATP1A4 HSP90AB1 VMP1 RBM33 RPL37A TRA2B PRELID2 HUWE1 CNOT1 ZNF292 HNRNPC PPP6R3 TRA2A EZH2 ABTB2 TUFT1 HNRNPA1 DNAJC5 NCAPG2 PDLIM5 GREB1
PACSIN2 MBOAT2 UNC13B MYH9 EIF4G1 EHF BATF RPL3 EEF2 BTAF1 CTBP2 KRT86 NPTN SCARB1 TCEA2 FGD4 ARHGEF12 RPRD2 AZIN1 POLA1 PPP1CB RBM4 RSRC2 OGT ESYT2
DTNA TNFAIP3 DENND5A RAB3GAP1 GIGYF2 TSC22D2 YAP1 TAF15 EIF4H FAM219A ZBTB16 SCFD1 CCNY HELZ PPME1 IRS2 FNBP1L PRRC2A FOS SMG1 IGF1R VCL PHC3 KDM6A NDEL1

Decreased expression (100):
- RPL19 (ribosomal protein L19)
- RPL23 (ribosomal protein L23)
- GAPDH (glyceraldehyde-3-phosphate dehydrogenase)
- ZMYND8 (zinc finger MYND-type containing 8)
- ACACA (acetyl-CoA carboxylase alpha)
- YWHAB (tyrosine 3-monooxygenase/tryptophan 5-monooxygenase activation protein beta)
- CATSPERB (catsper channel auxiliary subunit beta)
- ASPH (aspartate beta-hydroxylase)
- CDK12 (cyclin dependent kinase 12)
- RARRES1 (retinoic acid receptor responder 1)
- ACTG1 (actin gamma 1)
- SCD (stearoyl-CoA desaturase)
- PTMA (prothymosin alpha)
- TRPS1 (transcriptional repressor GATA binding 1)
- ABCC3 (ATP binding cassette subfamily C member 3)
- TMSB4X (thymosin beta 4 X-linked)
- HMGCS1 (3-hydroxy-3-methylglutaryl-CoA synthase 1)
- THSD4 (thrombospondin type 1 domain containing 4)
- PABPC1 (poly(A) binding protein cytoplasmic 1)
- ACSS2 (acyl-CoA synthetase short chain family member 2)
- SLC38A1 (solute carrier family 38 member 1)
- IFI6 (interferon alpha inducible protein 6)
- LASP1 (LIM and SH3 protein 1)
- RPL35A (ribosomal protein L35a)
- TMSB10 (thymosin beta 10)
- RAB22A (RAB22A, member RAS oncogene family)
- CCND1 (cyclin D1)
- ATP1B1 (ATPase Na+/K+ transporting subunit beta 1)
- PGK1 (phosphoglycerate kinase 1)
- ST3GAL1 (ST3 beta-galactoside alpha-2,3-sialyltransferase 1)
- TPT1 (tumor protein, translationally-controlled 1)
- ITCH (itchy E3 ubiquitin protein ligase)
- B2M (beta-2-microglobulin)
- RPL12 (ribosomal protein L12)
- INPP4B (inositol polyphosphate-4-phosphatase type II B)
- FTH1 (ferritin heavy chain 1)
- OSMR (oncostatin M receptor)
- NCOA6 (nuclear receptor coactivator 6)
- MYL12A (myosin light chain 12A)
- DUSP4 (dual specificity phosphatase 4)
- RIMS2 (regulating synaptic membrane exocytosis 2)
- ZBTB20 (zinc finger and BTB domain containing 20)
- ANKRD36C (ankyrin repeat domain 36C)
- PATJ (PATJ crumbs cell polarity complex component)
- CCNI (cyclin I)
- CLTC (clathrin heavy chain)
- DYNLRB1 (dynein light chain roadblock-type 1)
- ITGA3 (integrin subunit alpha 3)
- PARP14 (poly(ADP-ribose) polymerase family member 14)
- TTC6 (tetratricopeptide repeat domain 6)
- RPS8 (ribosomal protein S8)
- RPL8 (ribosomal protein L8)
- TMEM123 (transmembrane protein 123)
- KRT19 (keratin 19)
- DDX5 (DEAD-box helicase 5)
- GDPD1 (glycerophosphodiester phosphodiesterase domain containing 1)
- LOC102724023 (glutamine amidotransferase class 1 domain containing 3B)
- ZNFX1 (zinc finger NFX1-type containing 1)
- PFDN4 (prefoldin subunit 4)
- S100A9 (S100 calcium binding protein A9)
- IL1RAPL2 (interleukin 1 receptor accessory protein like 2)
- HLA-B (major histocompatibility complex, class I, B)
- UBC (ubiquitin C)
- PRR11 (proline rich 11)
- DSTN (destrin, actin depolymerizing factor)
- ERO1A (endoplasmic reticulum oxidoreductase 1 alpha)
- MDK (midkine)
- MIPOL1 (mirror-image polydactyly 1)
- RESF1 (retroelement silencing factor 1)
- DNAH14 (dynein axonemal heavy chain 14)
- SMYD3 (SET and MYND domain containing 3)
- STAT1 (signal transducer and activator of transcription 1)
- PTPRK (protein tyrosine phosphatase receptor type K)
- MYL12B (myosin light chain 12B)
- SEMA3C (semaphorin 3C)
- CD164 (CD164 molecule)
- HLA-C (major histocompatibility complex, class I, C)
- STAU1 (staufen double-stranded RNA binding protein 1)
- CLIP1 (CAP-Gly domain containing linker protein 1)
- CEMIP (cell migration inducing hyaluronidase 1)
- ITGA2 (integrin subunit alpha 2)
- YWHAZ (tyrosine 3-monooxygenase/tryptophan 5-monooxygenase activation protein zeta)
- PSMB3 (proteasome 20S subunit beta 3)
- TANC2 (tetratricopeptide repeat, ankyrin repeat and coiled-coil containing 2)
- NTN4 (netrin 4)
- MYO1D (myosin ID)
- GNAS (GNAS complex locus)
- GRB7 (growth factor receptor bound protein 7)
- CEACAM6 (CEA cell adhesion molecule 6)
- CHCHD2 (coiled-coil-helix-coiled-coil-helix domain containing 2)
- NUCKS1 (nuclear casein kinase and cyclin dependent kinase substrate 1)
- LDHA (lactate dehydrogenase A)
- CYP1B1 (cytochrome P450 family 1 subfamily B member 1)
- BZW1 (basic leucine zipper and W2 domains 1)
- S100A6 (S100 calcium binding protein A6)
- TBL1XR1 (TBL1X/Y related 1)
- LMNA (lamin A/C)
- RPL34 (ribosomal protein L34)
- SOX4 (SRY-box transcription factor 4)
- RAD21 (RAD21 cohesin complex component)

Gene list: Betamethasone dipropionate_BT-474
Betamethasone dipropionate perturbation in BT-474 cell line (Tahoe Therapeutics)
